Gene set: CPC006 AGS 6H-cay10618-10.0
Species: Homo sapiens
Database: Enrichr library LINCS L1000 Chem Pert
Set type: genes differentially expressed after treatment with a drug or compound
Resource: https://clue.io/

Up-regulated or higher (108):
- CCL2 (C-C motif chemokine ligand 2)
- ABCC5 (ATP binding cassette subfamily C member 5)
- EIF1AX (eukaryotic translation initiation factor 1A X-linked)
- CALY (calcyon neuron specific vesicular protein)
- CBLL1 (Cbl proto-oncogene like 1)
- WNT7A (Wnt family member 7A)
- PRR14 (proline rich 14)
- CCL25 (C-C motif chemokine ligand 25)
- NPHP4 (nephrocystin 4)
- H2BC8 (H2B clustered histone 8)
- ZNF93 (zinc finger protein 93)
- ARF6 (ARF GTPase 6)
- ZNF84 (zinc finger protein 84)
- KCNQ2 (potassium voltage-gated channel subfamily Q member 2)
- GK2 (glycerol kinase 2)
- KNG1 (kininogen 1)
- PRKCI (protein kinase C iota)
- HTR5A (5-hydroxytryptamine receptor 5A)
- IL13RA1 (interleukin 13 receptor subunit alpha 1)
- RREB1 (ras responsive element binding protein 1)
- CDC42EP4 (CDC42 effector protein 4)
- HCCS (holocytochrome c synthase)
- ZNF839 (zinc finger protein 839)
- TANC2 (tetratricopeptide repeat, ankyrin repeat and coiled-coil containing 2)
- JPT2 (Jupiter microtubule associated homolog 2)
- PAX4 (paired box 4)
- PPFIBP2 (PPFIB scaffold protein 2)
- NPEPL1 (aminopeptidase like 1)
- ZNHIT1 (zinc finger HIT-type containing 1)
- SLC27A3 (solute carrier family 27 member 3)
- AQP7 (aquaporin 7)
- ZRSR2 (zinc finger CCCH-type, RNA binding motif and serine/arginine rich 2)
- HOXB8 (homeobox B8)
- ZNF629 (zinc finger protein 629)
- CEP76 (centrosomal protein 76)
- XPNPEP2 (X-prolyl aminopeptidase 2)
- DTX2 (deltex E3 ubiquitin ligase 2)
- CHP2 (calcineurin like EF-hand protein 2)
- EPAS1 (endothelial PAS domain protein 1)
- EHD1 (EH domain containing 1)
- HSPB3 (heat shock protein family B (small) member 3)
- PLCE1 (phospholipase C epsilon 1)
- WSB2 (WD repeat and SOCS box containing 2)
- L1CAM (L1 cell adhesion molecule)
- ALDH1L1 (aldehyde dehydrogenase 1 family member L1)
- GRM5 (glutamate metabotropic receptor 5)
- ZNF821 (zinc finger protein 821)
- C2CD5 (C2 calcium dependent domain containing 5)
- MSX1 (msh homeobox 1)
- CPD (carboxypeptidase D)
- AKR7A3 (aldo-keto reductase family 7 member A3)
- ZP2 (zona pellucida glycoprotein 2)
- IGF1R (insulin like growth factor 1 receptor)
- ELF5 (E74 like ETS transcription factor 5)
- SYNE2 (spectrin repeat containing nuclear envelope protein 2)
- COMMD8 (COMM domain containing 8)
- APOE (apolipoprotein E)
- NRP2 (neuropilin 2)
- DKFZP434A062 (uncharacterized LOC26102)
- TBC1D9 (TBC1 domain family member 9)
- GOLGA2 (golgin A2)
- COL4A3 (collagen type IV alpha 3 chain)
- AASS (aminoadipate-semialdehyde synthase)
- ABCF2 (ATP binding cassette subfamily F member 2)
- ZNF768 (zinc finger protein 768)
- ACOX1 (acyl-CoA oxidase 1)
- PPIA (peptidylprolyl isomerase A)
- ACSF2 (acyl-CoA synthetase family member 2)
- ABCC6 (ATP binding cassette subfamily C member 6)
- ZKSCAN4 (zinc finger with KRAB and SCAN domains 4)
- DPF2 (double PHD fingers 2)
- POLR1HASP (POLR1H antisense, pseudogene)
- GABRR2 (gamma-aminobutyric acid type A receptor subunit rho2)
- RECK (reversion inducing cysteine rich protein with kazal motifs)
- REEP4 (receptor accessory protein 4)
- CNOT6 (CCR4-NOT transcription complex subunit 6)
- KCNJ12 (potassium inwardly rectifying channel subfamily J member 12)
- ARID4B (AT-rich interaction domain 4B)
- KCTD7 (potassium channel tetramerization domain containing 7)
- PKLR (pyruvate kinase L/R)
- EXT1 (exostosin glycosyltransferase 1)
- TCF20 (transcription factor 20)
- ZNRF4 (zinc and ring finger 4)
- APMAP (adipocyte plasma membrane associated protein)
- NCK1 (NCK adaptor protein 1)
- ADH5 (alcohol dehydrogenase 5 (class III), chi polypeptide)
- EFCAB11 (EF-hand calcium binding domain 11)
- AAK1 (AP2 associated kinase 1)
- IFNW1 (interferon omega 1)
- RPA1 (replication protein A1)
- ABI2 (abl interactor 2)
- LAMB4 (laminin subunit beta 4)
- DNMT3A (DNA methyltransferase 3 alpha)
- TALDO1 (transaldolase 1)
- SOX11 (SRY-box transcription factor 11)
- HDC (histidine decarboxylase)
- FZD2 (frizzled class receptor 2)
- IGLL1 (immunoglobulin lambda like polypeptide 1)
- FBXO9 (F-box protein 9)
- IGLJ3 (immunoglobulin lambda joining 3)
- ZPBP (zona pellucida binding protein)
- NMT1 (N-myristoyltransferase 1)
- ANGPT2 (angiopoietin 2)
- ASRGL1 (asparaginase and isoaspartyl peptidase 1)
- LMO4 (LIM domain only 4)
- COQ8A (coenzyme Q8A)
- KCNK5 (potassium two pore domain channel subfamily K member 5)
- TBC1D1 (TBC1 domain family member 1)

Down-regulated or lower (55):
AASS ABCD1 ABHD2 ALDH9A1 ALDOA ATF7IP ATP6V0A4 BMAL1 BMP7 BTC CAB39 CADM4 CCNB1 CD44 CDC5L CDK19 CIB2 CLASP2 CLEC1B COL8A1 COX5A CX3CL1 DEPDC5 DHRS2 DNAJC1
DNAL4 ESS2 EVA1B EXOC3 FGFR2 FKBP4 GABBR1 GCNT3 GNA15 GNAI2 GNG11 H4C4 HCG4B HHEX HLF HLTF HROB KDSR LPGAT1 NMRK1 OR2W1 PSG6 PSMC6 PTPRA RSRP1
RXYLT1 SLC25A14 ZSCAN18 ZSCAN5A ZSWIM1
